CPC006 A549 24H-BRD-K15563106-177.6
Homo sapiens, Enrichr library LINCS L1000 Chem Pert

Set type: genes differentially expressed after treatment with a drug or compound
Resource: https://clue.io/

Up-regulated or higher (65):
- ZSCAN16 (zinc finger and SCAN domain containing 16)
- TAF6 (TATA-box binding protein associated factor 6)
- RAD50 (RAD50 double strand break repair protein)
- CCND2 (cyclin D2)
- JAG2 (jagged canonical Notch ligand 2)
- CXCL2 (C-X-C motif chemokine ligand 2)
- DPT (dermatopontin)
- TBC1D1 (TBC1 domain family member 1)
- ABCF2 (ATP binding cassette subfamily F member 2)
- OGT (O-linked N-acetylglucosamine (GlcNAc) transferase)
- UBQLN2 (ubiquilin 2)
- ID2 (inhibitor of DNA binding 2)
- NPAS2 (neuronal PAS domain protein 2)
- FOXC2 (forkhead box C2)
- HSPG2 (heparan sulfate proteoglycan 2)
- TALDO1 (transaldolase 1)
- DDB1 (damage specific DNA binding protein 1)
- ZNHIT1 (zinc finger HIT-type containing 1)
- CORO1A (coronin 1A)
- HUS1 (HUS1 checkpoint clamp component)
- TOX4 (TOX high mobility group box family member 4)
- TCF12 (transcription factor 12)
- TRIM13 (tripartite motif containing 13)
- PTK2B (protein tyrosine kinase 2 beta)
- ZP2 (zona pellucida glycoprotein 2)
- ABCB6 (ATP binding cassette subfamily B member 6 (LAN blood group))
- PRNP (prion protein (Kanno blood group))
- CDC40 (cell division cycle 40)
- TAF1A (TATA-box binding protein associated factor, RNA polymerase I subunit A)
- TANC2 (tetratricopeptide repeat, ankyrin repeat and coiled-coil containing 2)
- HUNK (hormonally up-regulated Neu-associated kinase)
- PNP (purine nucleoside phosphorylase)
- NRXN2 (neurexin 2)
- ATP5PO (ATP synthase peripheral stalk subunit OSCP)
- POLR1HASP (POLR1H antisense, pseudogene)
- ITGB4 (integrin subunit beta 4)
- ZRSR2 (zinc finger CCCH-type, RNA binding motif and serine/arginine rich 2)
- ZZEF1 (zinc finger ZZ-type and EF-hand domain containing 1)
- CYP51A1 (cytochrome P450 family 51 subfamily A member 1)
- BTF3P11 (basic transcription factor 3 pseudogene 11)
- WASHC4 (WASH complex subunit 4)
- CYP3A43 (cytochrome P450 family 3 subfamily A member 43)
- RELB (RELB proto-oncogene, NF-kB subunit)
- ASPN (asporin)
- SLC5A6 (solute carrier family 5 member 6)
- ZNF84 (zinc finger protein 84)
- ART3 (ADP-ribosyltransferase 3 (inactive))
- TCERG1 (transcription elongation regulator 1)
- ZSCAN12 (zinc finger and SCAN domain containing 12)
- CYLD (CYLD lysine 63 deubiquitinase)
- RTN3 (reticulon 3)
- ZPBP (zona pellucida binding protein)
- ZNRF4 (zinc and ring finger 4)
- DTNA (dystrobrevin alpha)
- XPNPEP2 (X-prolyl aminopeptidase 2)
- UTP14A (UTP14A small subunit processome component)
- HSPH1 (heat shock protein family H (Hsp110) member 1)
- APOE (apolipoprotein E)
- ZNF839 (zinc finger protein 839)
- IL12A (interleukin 12A)
- CD80 (CD80 molecule)
- ZNF93 (zinc finger protein 93)
- ZYX (zyxin)
- HAVCR1 (hepatitis A virus cellular receptor 1)
- PATJ (PATJ crumbs cell polarity complex component)

Down-regulated or lower (46):
- ADGRB1 (adhesion G protein-coupled receptor B1)
- CACNB1 (calcium voltage-gated channel auxiliary subunit beta 1)
- EP300 (EP300 lysine acetyltransferase)
- ANKRD12 (ankyrin repeat domain 12)
- GINS2 (GINS complex subunit 2)
- AKR1C1 (aldo-keto reductase family 1 member C1)
- FZD2 (frizzled class receptor 2)
- BABAM2 (BRISC and BRCA1 A complex member 2)
- CAPN1 (calpain 1)
- NRAS (NRAS proto-oncogene, GTPase)
- EGFR (epidermal growth factor receptor)
- AMPD1 (adenosine monophosphate deaminase 1)
- ASGR2 (asialoglycoprotein receptor 2)
- CASKIN2 (CASK interacting protein 2)
- CCL19 (C-C motif chemokine ligand 19)
- DRD1 (dopamine receptor D1)
- TFDP1 (transcription factor Dp-1)
- ATP6V1D (ATPase H+ transporting V1 subunit D)
- ADGRG1 (adhesion G protein-coupled receptor G1)
- ATXN7L1 (ataxin 7 like 1)
- BRCA2 (BRCA2 DNA repair associated)
- LOC644450
- ERG (ETS transcription factor ERG)
- GNA11 (G protein subunit alpha 11)
- ATP6V0E2 (ATPase H+ transporting V0 subunit e2)
- GLRX (glutaredoxin)
- EPCAM (epithelial cell adhesion molecule)
- ADAM20 (ADAM metallopeptidase domain 20)
- FMO2 (flavin containing dimethylaniline monoxygenase 2)
- AMPD2 (adenosine monophosphate deaminase 2)
- CD320 (CD320 molecule)
- TIPRL (TOR signaling pathway regulator)
- ATG3 (autophagy related 3)
- APPBP2 (amyloid beta precursor protein binding protein 2)
- PRKAR1B (protein kinase cAMP-dependent type I regulatory subunit beta)
- CD81 (CD81 molecule)
- GAPDH (glyceraldehyde-3-phosphate dehydrogenase)
- ABHD2 (abhydrolase domain containing 2, acylglycerol lipase)
- ADGRB3 (adhesion G protein-coupled receptor B3)
- SSBP2 (single stranded DNA binding protein 2)
- BAHD1 (bromo adjacent homology domain containing 1)
- ZNF232 (zinc finger protein 232)
- CYP2D6 (cytochrome P450 family 2 subfamily D member 6 (gene/pseudogene))
- GABRA4 (gamma-aminobutyric acid type A receptor subunit alpha4)
- TIAM1 (TIAM Rac1 associated GEF 1)
- B3GALT1 (beta-1,3-galactosyltransferase 1)
